# Kaempferide

Organism: Homo sapiens
Source: Harmonizome dataset DeepCoverMOA Drug Mechanisms of Action
Set type: drug perturbation
Association: gene-small molecule associations by differential expression of gene following small molecule perturbation
Measurement: protein expression by mass spectrometry

High expression (100):
KLHL23 NPRL3 ANKRD13B NAPEPLD ITGA1 PAQR7 HOXA9 CDC6 TRIB1 TUT1 TNS4 ZNF142 CEMIP TBC1D14 RND3 HOXB4 CDC25A TTLL4 BORA RBIS AMD1 DUSP4 NAT9 SKIL AURKA
TAGLN KAT6A KCTD20 ARL4A NR4A2 USPL1 TCIRG1 CCNB1 F3 ZNHIT3 B3GALNT1 PMS1 DYNLT2B ARHGAP22 SCNM1 CLCN2 ZIC2 C5orf34 DGKD PALM3 VWA1 RWDD2B USP37 KLF5 IRX4
NUFIP1 PRR5 CCDC138 PPRC1 KAT6B EVA1C CENPP GPRC5A ZFP36L1 CTSL BDNF TFDP2 CCNA1 ZNF280B HINFP PLK1 GATA2 MGA BTG3 PSMG3 NUMBL LETMD1 KIF18A POLH MARCHF7
MRNIP SHROOM1 SLF1 DTL CCDC77 TMEM208 DCLRE1A RELB CYP24A1 ODAD2 ZNF444 PHLDA3 ZNHIT6 PRRX2 TGIF1 IER5L RFNG PDSS1 RMI2 CCNA2 APBA3 RARA PLEKHH1 MIEF1 KCTD1

Low expression (99):
CMC2, MT2A, STMN2, F2R, STMN1, HRH1, CR2, TGFB1I1, TMOD1, CLIC3, TSPYL4, TFAP2C, RNF126, MT1X, BLOC1S5, MCRIP1, CLTB, TM7SF2, BTBD8, DERPC, SMPD1, APOE, H1-0, MXRA7, ZYX,
PRODH, DDAH2, BLOC1S2, TNNC2, CLU, WTAP, TMT1A, CFAP36, RCN1, PSAP, PIP, MT1L, BCAM, ARG2, ADAMTS7, GRAMD4, COL14A1, AK2, UQCRB, MT-CO1, DNAH1, FKBP14, CTDSPL, HPCAL1, BCL10,
PDZD11, EMC10, BORCS6, PSME1, CBR1, TAF10, HAL, UBE2F, BKGD, PDLIM1, YPEL5, MED8, FTL, MISP3, C18orf32, FURIN, COL6A6, ADIRF, TACC3, COMMD8, TOMM5, UBL4A, KCTD17, PXN, TPP1,
PSMC1, PACSIN1, FCHO1, LGALS1, CARHSP1, CPPED1, LGALS3, MERTK, TMOD3, MT1E, TPST2, OSTF1, S100A6, PRDX1, SNAP29, POLR3K, UBXN1, EPS15L1, SUMF2, KLC3, DST, TMSB10, H2AC18, IGBP1

Link: https://pubchem.ncbi.nlm.nih.gov/compound/5281666
